CPC017 HEPG2 6H-dichlorobenzamil-10.0
Homo sapiens, Enrichr library LINCS L1000 Chem Pert

Set type: genes differentially expressed after treatment with a drug or compound
Resource: https://clue.io/

Up-regulated or higher (36):
ABI2, ADH5, AMOT, ANAPC5, APOE, ATP6V0C, ATXN7L1, BRD4, C6orf62, CCNA2, COX7A2, DDB2, DENR, DSG2, ELAC2, ESYT1, ETAA1, FAM234B, FERMT2, FSTL3, GATA3, GUCY1B1, HCCS, HIGD1B, HOXB8,
IGHM, MEST, NOTCH2, NR3C1, NR3C2, NUP62, PKIG, PLEKHH3, TCF7, TOP2A, VIPAS39

Down-regulated or lower (41):
URI1 RREB1 HDAC6 HLA-DRA EPHA3 IFT81 ARSD OPRM1 ARHGAP35 ST7 CPOX GINS2 TLR5 CDC40 ENPP1 HEMK1 ALX3 CLCNKB DRAM1 CTSE MELK LAMB4 CCND2 AURKA MMP2
ASMT RETREG2 LPGAT1 CARMIL1 CDC14B CD84 HTR5A MTCL1 HLTF SLC26A1 MMP1 HLF ATP2A3 PDE4DIP CEP76 CA4
